# LJP006 BT20 24H-A443654-10

Organism: Homo sapiens
Source: Enrichr library LINCS L1000 Chem Pert
Set type: genes differentially expressed after treatment with a drug or compound
Resource: https://clue.io/

Up-regulated or higher (101):
- ADIPOQ (adiponectin, C1Q and collagen domain containing)
- AHSG (alpha 2-HS glycoprotein)
- ALB (albumin)
- AMBP (alpha-1-microglobulin/bikunin precursor)
- ANKRD36B (ankyrin repeat domain 36B)
- ANPEP (alanyl aminopeptidase, membrane)
- ATP2A3 (ATPase sarcoplasmic/endoplasmic reticulum Ca2+ transporting 3)
- AZGP1 (alpha-2-glycoprotein 1, zinc-binding)
- BLNK (B cell linker)
- BTG2 (BTG anti-proliferation factor 2)
- CAST (calpastatin)
- CCL20 (C-C motif chemokine ligand 20)
- CCND2 (cyclin D2)
- CFB (complement factor B)
- CHI3L1 (chitinase 3 like 1)
- CHN1 (chimerin 1)
- COL11A1 (collagen type XI alpha 1 chain)
- COL4A5 (collagen type IV alpha 5 chain)
- COL5A2 (collagen type V alpha 2 chain)
- CPD (carboxypeptidase D)
- CPE (carboxypeptidase E)
- CXCL2 (C-X-C motif chemokine ligand 2)
- DPT (dermatopontin)
- DUSP22 (dual specificity phosphatase 22)
- ENPP1 (ectonucleotide pyrophosphatase/phosphodiesterase 1)
- ERBB4 (erb-b2 receptor tyrosine kinase 4)
- ESR1 (estrogen receptor 1)
- F13A1 (coagulation factor XIII A chain)
- FST (follistatin)
- G0S2 (G0/G1 switch 2)
- GALNT6 (polypeptide N-acetylgalactosaminyltransferase 6)
- GATAD1 (GATA zinc finger domain containing 1)
- GLUL (glutamate-ammonia ligase)
- GOLGA8A (golgin A8 family member A)
- GOLGA8B (golgin A8 family member B)
- GPM6B (glycoprotein M6B)
- GPNMB (glycoprotein nmb)
- GPRASP1 (G protein-coupled receptor associated sorting protein 1)
- GUCY1B1 (guanylate cyclase 1 soluble subunit beta 1)
- HP (haptoglobin)
- IFI16 (interferon gamma inducible protein 16)
- IFRD2 (interferon related developmental regulator 2)
- IL13RA2 (interleukin 13 receptor subunit alpha 2)
- IL1B (interleukin 1 beta)
- ITM2A (integral membrane protein 2A)
- LRRC15 (leucine rich repeat containing 15)
- LSM5 (LSM5 homolog, U6 small nuclear RNA and mRNA degradation associated)
- LY96 (lymphocyte antigen 96)
- LYZ (lysozyme)
- MAN2A1 (mannosidase alpha class 2A member 1)
- MAPK1IP1L (mitogen-activated protein kinase 1 interacting protein 1 like)
- MEF2C (myocyte enhancer factor 2C)
- MLLT11 (MLLT11 transcription factor 7 cofactor)
- MMP9 (matrix metallopeptidase 9)
- MT1M (metallothionein 1M)
- MXRA5 (matrix remodeling associated 5)
- MXRA7 (matrix remodeling associated 7)
- NCK1 (NCK adaptor protein 1)
- ORM1 (orosomucoid 1)
- PCSK6 (proprotein convertase subtilisin/kexin type 6)
- PDCD4 (programmed cell death 4)
- PEG10 (paternally expressed 10)
- PEG3 (paternally expressed 3)
- PER2 (period circadian regulator 2)
- PGGHG (protein-glucosylgalactosylhydroxylysine glucosidase)
- PLIN1 (perilipin 1)
- PLVAP (plasmalemma vesicle associated protein)
- POU2AF1 (POU class 2 homeobox associating factor 1)
- PRKAR2B (protein kinase cAMP-dependent type II regulatory subunit beta)
- PRKCI (protein kinase C iota)
- PRKCQ (protein kinase C theta)
- PTPN4 (protein tyrosine phosphatase non-receptor type 4)
- RASA4 (RAS p21 protein activator 4)
- RBP1 (retinol binding protein 1)
- RBP4 (retinol binding protein 4)
- RELN (reelin)
- ROBO1 (roundabout guidance receptor 1)
- SCARB2 (scavenger receptor class B member 2)
- SCD (stearoyl-CoA desaturase)
- SCG5 (secretogranin V)
- SELENOP (selenoprotein P)
- SERPINA1 (serpin family A member 1)
- SERPINB2 (serpin family B member 2)
- SERPINB7 (serpin family B member 7)
- SERPINF1 (serpin family F member 1)
- SFRP1 (secreted frizzled related protein 1)
- SIRT3 (sirtuin 3)
- SLC29A1 (solute carrier family 29 member 1 (Augustine blood group))
- SLC35G2 (solute carrier family 35 member G2)
- SOCS2 (suppressor of cytokine signaling 2)
- SOD2 (superoxide dismutase 2)
- STC1 (stanniocalcin 1)
- STEAP1 (STEAP family member 1)
- STK38L (serine/threonine kinase 38 like)
- TCF4 (transcription factor 4)
- TF (transferrin)
- TMEM259 (transmembrane protein 259)
- TRA2A (transformer 2 alpha homolog)
- TRPS1 (transcriptional repressor GATA binding 1)
- XIST (X inactive specific transcript)
- ZNF91 (zinc finger protein 91)

Down-regulated or lower (83):
ADGRG6 ADSL AKR1A1 AKR1B1 ALCAM ARHGAP29 ARNT2 ATMIN B4GALT5 BASP1 BMP7 CAPN2 CCNB2 CD24 CDC20 CDC25B CDH1 CDH6 CLDN7 CLTA COTL1 CSE1L CTBP2 CYB561 CYP1B1
EIF6 ERBB2 FGFR2 FN1 FOXJ3 FOXO3 FSTL1 G6PD GPRC5A GULP1 HOXB7 HPGD HSPA1A HSPA8 HSPH1 IGFBP5 KLF4 KRT18 LIMCH1 LPAR1 LXN MAL ME1 MID1 MMP7
MRPS2 NOTCH2 NSFL1C PBX1 PLA2G4A PLAC8 PMEPA1 PMP22 PRDX1 PSMA7 PSMB7 PSMB8 RAE1 RARRES1 RIPK4 RTCB S100A7 SIX2 SLPI SPINT2 SPOCK1 TACSTD2 TBL1XR1 TGM2 TKT
TMPRSS2 TPD52L1 TXNRD1 UBE2C UQCR10 VAPB VCP YWHAB
